# MRPL43

Organism: Homo sapiens
Source: Harmonizome dataset CM4AI KOLF21J CRISPRi Gene Perturbation Atlas
Set type: gene perturbation
Association: gene-gene perturbation associations by differential expression of gene A following perturbation of gene B
Measurement: gene expression by RNA-seq

mitochondrial ribosomal protein L43. Mammalian mitochondrial ribosomal proteins are encoded by nuclear genes and help in protein synthesis within the mitochondrion. Mitochondrial ribosomes (mitoribosomes) consist of a small 28S subunit and a large 39S subunit. They have an estimated 75% protein to rRNA composition compared to prokaryotic ribosomes, where this ratio is reversed. Another difference between mammalian mitoribosomes and prokaryotic ribosomes is that the latter contain a 5S rRNA. Among different species, the proteins comprising the mitoribosome differ greatly in sequence, and sometimes in biochemical properties, which prevents easy recognition by sequence homology. This gene encodes a 39S subunit protein. This gene and the gene for a semaphorin class 4 protein (SEMA4G) overlap at map location 10q24.31 and are transcribed in opposite directions. Sequence analysis identified multiple transcript variants encoding at least four different protein isoforms. [provided by RefSeq, Jul 2008] (NCBI Entrez Gene Database, 84545)

Increased expression (230):
RXFP2 PAX7 SSTR5 HCRTR2 PTGFR THRSP ZNF556 LCN10 PARP10 CELA1 RASSF10 TOMM20L XAF1 PRELP BTC PDYN PKP1 TM4SF4 HES4 SERPINE3 HYAL4 CLEC5A LRRC63 PRG2 APOA5
OXER1 CEACAM20 CDCP2 MMP12 NTNG2 ZPLD1 TMEM156 TSSK1B NRSN1 TBATA ATOH8 SP6 PODNL1 ITIH6 PRDM1 EPHB3 SOST NOXRED1 ASAH2 USP26 IRF2-DT ACSL5 WDR64 ASB9 IMPG1
SLC22A8 PRDM6 TIMD4 MTMR11 RGS20 PROX2 ASB11 REELD1 DRC3 LHFPL7 PEAK3 CABCOCO1 CCDC198 NIBAN3 CCER2 GPR34 CCR8 CDSN PCDHA4 SLC22A11 PLVAP SMOC1 SLC6A18 STKLD1 INHBE
CARD18 FAM167B PCDHA5 EXOC1L TMEM179 GJD2 FAM186A CREB3L3 TLR7 CATSPERD SCN10A CYP2F1 TFPI CDH5 COL5A3 PHACTR3 KLK15 PCDHGA3 C2CD4A KCTD21 SNX31 GABRR1 TREH C16orf78 DGCR6
NOX3 CXCR2 C11orf96 MAMDC4 CDC20B ZBP1 LCT GABRB1 CATIP SST UPK1A STRC SLC17A2 CLEC18B PACRG PCSK1 KCNA5 GPR149 AKR7A3 CTSE INCA1 SIGLEC15 SCNN1B VSTM1 SLCO2B1
CWH43 KLK4 EDN3 HAMP PLGLB1 MPZL2 SLITRK1 CSPG4 PAQR6 CMPK2 AMER3 FOSB TMIGD2 ADIRF OR56B1 RERGL AKR1B15 DNAJB13 EBF2 UCHL1 DHPS SYT14 KCTD19 C2orf69 ZNF133
LINC02560 LENG8 IFI27L1 RPS5 BATF3 ERI3 SPDYE2 TARBP1 TP53TG5 CCDC8 RPS25 RPL24 TGM2 CNTN3 EEF1A1 N4BP2L2 RNF121 KCNH6 ATP6V1E1 RPS8 FTL GLB1L3 RPS7 MAPRE3 NOC3L
RPS11 RPL37A C22orf15 SLC7A1 COL10A1 CRLS1 RPS29 SCAPER PNMA1 CSNK2A2 RPS16 SLC2A3 SLC25A24 PSAT1 DYNC2I1 PCK2 ABHD17A ATG4B NAA35 RPGRIP1L SPATA20 NR1H3 ZNF675 TM9SF4 CD72
SPATA1 LIPA JRK PDHB PROSER1 CCNF EMG1 DAGLA H2BC8 RAPGEF3 ARFGEF3 ASTN2 MECR ZFP42 RPL12 RPS24 PTPRG CSRP2 PKP2 MAT1A SRI RBM18 RPS18 GTF2H2C ZNF32
PACRGL HS3ST3A1 NACA RPS14 RPL29

Decreased expression (118):
PPP2R3C GPAA1 GPR158 EPS8L1 NEO1 AFG2B C1QTNF6 PAFAH2 EMILIN2 ACP3 RAD18 MRPL43 NHLH2 TEKT3 CD4 LCP1 STOML1 PTK6 SAXO4 RSPH1 CHD5 ADRA1D ABCA4 NPB CD22
INSYN2B FSCN3 RNF227 CFAP119 ANO3 GGACT ZBTB12 SMPDL3A CD274 GPR162 SERPINE1 MUSK BRINP3 GUCY2D GPER1 PTCH2 TDRD12 ZC3H12A SLC11A1 C2CD4C ANKRD65 PRPH2 MOG LOXHD1 LGALS14
TMEM255A TUBA8 CADM3 HNRNPDL MYL6 BMP4 RAI1 GTPBP10 DDX54 MUC4 SAMD14 ZNF253 CD164L2 PSMD2 TSPYL4 IFIT1 RRM2B PALLD RBM14 GTF2H5 MFNG ZNF385C WBP2NL HSPG2 TTN
PWP1 VPS4A PRPF6 RSPH9 NGF ASIC2 ZNF513 EME2 TMEM102 HAS2 U2SURP IGSF1 CRYM GLO1 STBD1 USP49 DHDDS CBX1 DNMT1 PTPN14 COA4 POLR2G LTBR LRRC14 ENAH
POLR3B DIP2B MARF1 RSRP1 CHD7 RAB10 ATP8B1 CAMK1D SPAST CTTNBP2 PRRC2A KRT7 CREBBP ARHGAP24 ZNF644 IPO9 RPS6KB1 URB2
